LJP006 MCF7 3H-A443654-0.12
Homo sapiens, Enrichr library LINCS L1000 Chem Pert

Set type: genes differentially expressed after treatment with a drug or compound
Resource: https://clue.io/

Up-regulated or higher (89):
FKBP1B, CDKN1C, SYNE2, SLC16A1, SOX9, TMEM47, SET, ADM, NMU, PLCB1, DCLK1, COL11A1, MT1M, THBS2, PIP5K1B, DPP4, COL14A1, LGR5, MT1HL1, PELI1, RPL37A, S100A10, NSG1, MT2A, ITM2A,
MT1E, PSD3, PDE4DIP, MAL, AKR1C2, LGALS3, ALDH1A1, SERPINA3, LMCD1, ABCC3, BHLHE41, SERPINA1, MT1H, SFRP4, REG3A, MT1G, PCSK5, ST3GAL5, HNMT, VCAN, PLA2G2A, ARG2, ANG, APOA1, MT1F,
SLC11A2, APOE, DCN, MAN1A1, RGCC, MXRA5, ALOX5, FOLR1, DEPTOR, KHDC4, DEPP1, TGFBI, MT1X, KMO, UCHL1, ARID5B, AKR1C3, CARMIL1, APOD, TIMP4, TNFAIP6, CDC42, RPL27A, ANKRD10, PLBD1,
USP7, LCK, GDF15, LYZ, ECM2, RNASE4, SPAG4, C3, TMT1A, H2BC8, SSPN, LYN, SPINK1, TF

Down-regulated or lower (23):
SFN, CEBPA, POLG2, MYH11, UTP14A, CTBP2, KCTD5, RHOB, TBP, ERBB2, DLD, S100A7, RND3, TACSTD2, JADE2, CALML3, APBB2, TARBP1, UBE3C, KRT7, LMO2, TACC2, TXNDC9
